naftopidil-2911
Homo sapiens, Harmonizome dataset CMAP Signatures of Differentially Expressed Genes for Small Molecules

Set type: small molecule perturbation
Association: gene-small molecule associations by differential expression of gene following small molecule perturbation
Measurement: gene expression by microarray

Increased expression (98):
- ACSL6 (acyl-CoA synthetase long chain family member 6)
- ADTRP (androgen dependent TFPI regulating protein)
- AGRP (agouti related neuropeptide)
- AHCYL2 (adenosylhomocysteinase like 2)
- AKAP4 (A-kinase anchoring protein 4)
- ALOX12 (arachidonate 12-lipoxygenase, 12S type)
- APBB2 (amyloid beta precursor protein binding family B member 2)
- APOBEC3G (apolipoprotein B mRNA editing enzyme catalytic subunit 3G)
- ARHGAP26 (Rho GTPase activating protein 26)
- ATP6V0A2 (ATPase H+ transporting V0 subunit a2)
- BIN1 (bridging integrator 1)
- BMP8B (bone morphogenetic protein 8b)
- C11orf16 (chromosome 11 open reading frame 16)
- CACNG4 (calcium voltage-gated channel auxiliary subunit gamma 4)
- CDS1 (CDP-diacylglycerol synthase 1)
- CIB2 (calcium and integrin binding family member 2)
- CLCF1 (cardiotrophin like cytokine factor 1)
- CLCN4 (Cl-/H+ antiporter 4)
- CRTC1 (CREB regulated transcription coactivator 1)
- CTIF (cap binding complex dependent translation initiation factor)
- CYP3A5 (cytochrome P450 family 3 subfamily A member 5)
- DHX34 (DExH-box helicase 34)
- DRD5 (dopamine receptor D5)
- DSC3 (desmocollin 3)
- EPS8L1 (EPS8 signaling adaptor L1)
- ERC2-IT1 (ERC2 intronic transcript 1)
- FAM169A (family with sequence similarity 169 member A)
- FBXO40 (F-box protein 40)
- FCAR (Fc alpha receptor)
- GNA11 (G protein subunit alpha 11)
- GPC3 (glypican 3)
- GPR153 (G protein-coupled receptor 153)
- GRIA4 (glutamate ionotropic receptor AMPA type subunit 4)
- GYPB (glycophorin B (MNS blood group))
- HLA-DPA1 (major histocompatibility complex, class II, DP alpha 1)
- IFNA14 (interferon alpha 14)
- IMPG2 (interphotoreceptor matrix proteoglycan 2)
- LAIR2 (leukocyte associated immunoglobulin like receptor 2)
- LAMB2 (laminin subunit beta 2)
- LAMP3 (lysosome associated membrane protein 3)
- LILRB2 (leukocyte immunoglobulin like receptor B2)
- LOC390998
- LTBP1 (latent transforming growth factor beta binding protein 1)
- MACF1 (microtubule actin crosslinking factor 1)
- MICAL2 (microtubule associated monooxygenase, calponin and LIM domain containing 2)
- MMP14 (matrix metallopeptidase 14)
- MMP25 (matrix metallopeptidase 25)
- MNMIP1 (manchette microtubule inner protein 1)
- MXRA8 (matrix remodeling associated 8)
- NDE1 (nudE neurodevelopment protein 1)
- NR4A3 (nuclear receptor subfamily 4 group A member 3)
- OAS2 (2'-5'-oligoadenylate synthetase 2)
- OGFR (opioid growth factor receptor)
- PAPPA (pappalysin 1)
- PCBP4 (poly(rC) binding protein 4)
- PDE4B (phosphodiesterase 4B)
- PFKFB4 (6-phosphofructo-2-kinase/fructose-2,6-biphosphatase 4)
- PHF7 (PHD finger protein 7)
- PIN1P1 (peptidylprolyl cis/trans isomerase, NIMA-interacting 1 pseudogene 1)
- PML (PML nuclear body scaffold)
- PNPLA4 (patatin like domain 4, phospholipase and triacylglycerol lipase)
- PRKCA (protein kinase C alpha)
- PSG4 (pregnancy specific beta-1-glycoprotein 4)
- RAB11FIP3 (RAB11 family interacting protein 3)
- RAP1GAP2 (RAP1 GTPase activating protein 2)
- RASAL2 (RAS protein activator like 2)
- RBM17 (RNA binding motif protein 17)
- RBM26 (RNA binding motif protein 26)
- REM1 (RRAD and GEM like GTPase 1)
- RHBDD3 (rhomboid domain containing 3)
- RPL10L (ribosomal protein L10 like)
- RPS6KA4 (ribosomal protein S6 kinase A4)
- RTEL1 (regulator of telomere elongation helicase 1)
- RUBCNL (rubicon like autophagy enhancer)
- SARS2 (seryl-tRNA synthetase 2, mitochondrial)
- SCAMP5 (secretory carrier membrane protein 5)
- SDHB (succinate dehydrogenase complex iron sulfur subunit B)
- SEMA3A (semaphorin 3A)
- SIGLEC1 (sialic acid binding Ig like lectin 1)
- SIT1 (signaling threshold regulating transmembrane adaptor 1)
- SLC49A3 (solute carrier family 49 member 3)
- SLC6A13 (solute carrier family 6 member 13)
- SLC7A8 (solute carrier family 7 member 8)
- SULT4A1 (sulfotransferase family 4A member 1)
- SYT5 (synaptotagmin 5)
- TBXA2R (thromboxane A2 receptor)
- THBS1 (thrombospondin 1)
- TJAP1 (tight junction associated protein 1)
- TNN (tenascin N)
- TRAPPC14 (trafficking protein particle complex subunit 14)
- TRD (T cell receptor delta locus)
- TTLL5 (tubulin tyrosine ligase like 5)
- WDTC1 (WD and tetratricopeptide repeats 1)
- WNT2 (Wnt family member 2)
- ZNF185 (zinc finger protein 185 with LIM domain)
- ZNF609 (zinc finger protein 609)
- ZNF639 (zinc finger protein 639)
- ZNF862 (zinc finger protein 862)

Decreased expression (97):
AGO1, AIRIM, ARHGAP12, ARID4A, B3GNT2, BCL7C, C2CD2, CCNJ, COL15A1, CRYZ, CTSG, CXCR2, CYBA, DDX31, DHRS9, DKK2, DNAL4, DOLK, ECI1, ENAH, EOGT, FLT3, GAMT, GIMAP6, GLTP,
GPD1L, GPR63, GSTM3, GUSBP3, H2AC11, HDAC9, HPSE, HSPA4L, IFIT1, IFT56, IMPDH1, INPP5E, KCNA3, KCNN2, KIF18A, KPNA5, LNPEP, LRRK1, LY75, MAP1S, MCRS1, MINDY3, MIS12, MMACHC, MRPL28,
NABP2, NEIL3, NHEJ1, NUBPL, PAQR3, PARPBP, PCOLCE2, PGPEP1, PHACTR1, PHGDH, PMCH, POLR1HASP, PPM1E, PSAT1, QTRT1, RECQL4, RFPL1S, RFXAP, RINT1, RPA4, RPL39L, SAP30L, SCRIB, SLC16A4, SLC25A32,
SLC27A5, SLC31A1, SNHG3, SOAT1, SREK1IP1, ST8SIA4, TMEM127, TMEM184C, TRAF6, TTC33, TXLNG, USP5, UTP3, WDR46, WWC3, ZBTB10, ZBTB24, ZDHHC24, ZFAND3, ZNF324, ZNF529, ZNF573
